Diesel Exhaust Particulates Parturbation GSE110748 1
Mus musculus, Enrichr library RNAseq Automatic GEO Signatures Mouse

Study: GSE110748
Set type: genes differentially expressed between conditions of a GEO RNA-seq study

Up-regulated or higher (250):
Ric8b, Hsd17b7, Decr1, Etfdh, Dgat2, 1600014C10Rik, Sgpl1, Acot1, Mlh3, Stat5a, RP23-220F20.2, Rgn, Rilp, Cat, Ppargc1b, Slc27a1, Hlcs, Arfgef2, Zdhhc17, Hbp1, Dnajc28, Akap1, Rnf207, Cidea, Erc1,
Hadhb, Abcd3, Aldh9a1, F8, Lrrc39, Atcay, Rab11b, Fbp2, Eya3, Osbp, Coa5, Crat, Slf2, Ldb3, Kcnb1, Pptc7, Acot2, Asb18, Dcaf8, Tcp11l2, Npc1, Acadvl, Crocc2, Cand2, Plbd1,
Acot4, Lpcat3, Dennd4c, Efnb3, Xirp2, Mtif2, Hdac9, Ucp3, Gm18609, Smcr8, Serac1, Rdh13, Rbm14, Slc22a5, Ppm1e, Nudt12, Mgrn1, Paqr9, Cnst, 3425401B19Rik, Golga1, Trp53inp2, Zrsr2-ps1, Bhlhe41, Retsat,
Dcun1d2, Adck2, Pnpla7, Frem2, Erbb2, Ccdc9b, Ddx60, Il15ra, Med20, Mospd1, Iba57, Ephx2, Eci2, Plet1, Plin5, Tbc1d4, Scd4, Wdr7, Gm8113, Arel1, Gm14416, Lpgat1, Adra1b, Elp4, Smyd4,
Dnah6, Myh6, Scn5a, Kcnj5, Pirt, Syk, Cd36, Rbfox1, Slc25a34, Cubn, Tlcd3b, Fuca2, Snx13, Nceh1, Slc28a2, Trmt13, Krabd3, Brd3, Rmc1, Cul4a, Acacb, Cpt2, Phtf2, Bace1, Acsl1,
Cluh, Ints6, Fastkd1, Mapda, AI314180, Tmem182, Cc2d2a, Cpt1a, Vgll4, Asb5, Cpt1b, Hsd17b4, Prox1, Fabp3, Blcap, Cdip1, mt-Nd4l, Alas1, Brox, Eif4e3, Zfp62, Chordc1, Mlycd, Zkscan3, Lipe,
Rorc, Cipc, Clasp1, Vwa8, Srl, Inpp4b, Nkain1, Impa2, Urgcp, Vldlr, Fbxo21, Ech1, Ca4, Ky, Tfrc, Pdk4, Col28a1, Me1, Fgf1, Tmem135, Rcor3, Zfp207, Agpat3, Jade3, 5830417I10Rik,
Olr1, Ide, Zfp606, Nabp1, Atp2a2, Dpf3, Rabgap1l, Ucp2, Synpo2, Smpd2, Zbtb43, Acox1, Ppfibp2, Hsdl2, Cemip, Lgals4, Osbpl11, Acox3, Bcas3, Mtor, Lrrc14b, Tia1, Hadha, Txlnb, Ywhag,
Acot3, Acaa2, Rrad, Acadl, Stard8, Pln, Zfp60, Gja1, Nwd1, Dock8, GM45233, Mims1, Coq3, Rbm12b2, Tesmin, Prmt9, Ankrd10, Aqp7, Tmem82, Snx16, Fsd2, Armh3, Angptl4, Zfyve16, Extl3,
Lig3, Rbm20, Apbb1, Senp7, Perm1, Klhdc2, Gpam, Pm20d1, Zfp2, Lin28b, Lclat1, Cep68, Slc25a20, Rbm5, Pik3r3, Cyp1a1, Wdr72, Slc25a42, Igsf6, Scaper, Zfp672, Ankhd1, Opa1, Hmgcs2, Nptx1

Down-regulated or lower (250):
1700025G04Rik, 4930579G24Rik, A2m, AC152063.15, Acer2, Agfg2, Aldh1l1, Aldoc, Amhr2, Anxa1, Anxa2, Apobr, Arl4c, Armcx2, Arrdc2, Asf1b, Aurkb, B3galnt1, Bard1, Basp1, Bcat1, Birc5, Bmp6, Bnip3, Bok,
Btnl12, Bub1, Cacng7, Cchcr1, Ccl2, Ccna2, Ccnd1, Ccne1, Cdc45, Cdc6, Cdca5, Cdca7l, Cdk1, Cdkn1c, Cdt1, Cenph, Cenpk, Cenpq, Cenpu, Cfap20dc, Chaf1a, Chaf1b, Chek1, Clec3b, Cnn3,
Col1a1, Col5a1, Col5a3, Cox4i2, Coxfa4l2, Cpa1, Creb3l1, Crlf2, Crtap, Cxcl1, Cxcl9, Cyb5a, Ddah1, Depp1, Dhfr, Diaph3, Dlk1, Dnajc9, Dpf1, Dpt, Dpysl2, Dscc1, Dtx3, Dut, E2f1,
E2f8, Efemp2, Emilin3, Emp2, Esco2, Etv4, Fabp5, Fads1, Fam107a, Fanci, Fbln1, Fbxo5, Fdps, Fgfr4, Foxm1, Fyn, Gbp3, Gins1, Gipr, Glipr2, GM10434, Gm13889, Gm7334, Gmnn, Gpr153,
H1f0, Haus5, Higd1b, Hmgb2, Hsd11b1, Hsd17b12, Ifitm2, Igfbp3, Igfbp4, Ighm, Il1r2, Il27ra, Il3ra, Incenp, Insl6, Itm2a, Jpt2, Kcp, Kdelr3, Kif22, Kntc1, Ldha, Lgals9, Lgi2, Lig1,
Lrrc10, Map3k6, Marcks, Mcm10, Mcm2, Mcm3, Mcm5, Mcm6, Mcm7, Mdk, Melk, Mgarp, Mroh2a, Mthfd1l, Mthfd2, Mvk, Mx2, Mybl2, Myh7, Ncapd2, Ncaph, Ndc80, Neurl1b, Nlgn2, Nmral1,
Nnmt, Nptxr, Nrm, Nsl1, Nuf2, Nup85, Nusap1, Oasl1, Oip5, Oit3, Olfml3, Orc6, Pbk, Pclaf, Pcna, Pcsk6, Pcx, Per1, Pfkl, Pfkp, Pidd1, Pkmyt1, Pla1a, Plppr2, Pold1,
Pole2, Rpa2, Ppp1r14a, Prdx4, Prelid2, Prim1, Prim2, Proser2, Prr5, Ptn, Pmp22, Rad51ap1, Ramp2, Rbp1, Rcn3, Recql4, Rfc4, Rhox5, Rin3, RP24-560O24.2, Rpa1, Rps6-ps4, Rrm1, Rrm2, Rtl3,
S100a10, Scara5, Scd1, Scd2, Sdc4, Sh3gl3, Sipa1, Siva1, Ska1, Slc16a2, Slc16a3, Slc2a1, Slc43a3, Slc9a5, Spag5, Sparcl1, Spc24, Spc25, Spidr, Spns2, Spry1, Spry4, Stab1, Stab2, Stat2,
Stbd1, Stil, Stk32c, Tcf19, Tedc1, Tgm2, Tipin, Tk1, Tkt, Tm6sf1, Tmem215, Tox2, Traip, Tspan6, Tuba1a, Tuba1b, Tubb2b, Uhrf1, Usp43, Vim, Vmn1r-ps128, Wdr62, Wdr90, Rad51, Zdhhc2
